Organism: Mus musculus (genes given as human orthologs)
Source: ChEA3 benchmark signatures
Content: genes that go up after a single transcription factor is knocked out, knocked down or overexpressed (GEO study)

Genes (233):
ACRV1, ADAMTS6, ADAP2, ADGRG1, AGTR2, AHNAK, AHNAK2, AMOT, ANKRD1, ANXA1, AP3B2, APLNR, AQP11, ARHGDIB, ARMCX3, ATP10A, ATP5PB, ATP8B1, ATP8B3, CACHD1, CASP6, CBR3, CCDC136, CCKAR, CD47,
CDHR1, CGN, CHST15, CLDN1, CLDN4, CNN1, COX8C, CSRP1, CTSC, CXCL10, CYP51A1, CYSLTR1, DDIT4, DDR1, DHRS7, DSP, DTX3L, DUSP4, DYM, EGLN3, ELMO1, ENPP2, EOMES, ERBB3, FAM13A,
FETUB, FGF5, FHL3, FLNC, FURIN, FZD2, GBP2, GBP3, GBP7, GGACT, GLI3, GLRX, GPM6A, GPR6, GPX2, GPX6, GSTM3, HIPK3, HIVEP2, HMGCLL1, HS6ST2, HSD17B7, HSD3B1, HSDL2, HTR2B,
IFIT1, IFNL3, IGF1R, IGSF9, IL10RB, IL17RD, IL1R2, INHBA, IQGAP1, IRF1, IRGM, IRS4, ITGAV, JADE3, KCNH3, KCNK1, KIF21A, KLHL4, KRT17, KRT19, KRT20, KRTAP3-2, LAMB1, LEF1, LEFTY1,
LEFTY2, LIPA, LIPH, LOX, LRP2, LRRC55, LYSMD3, LZIC, MAEL, MAL2, MED12, MIR218-2, MIR412, MIR505, MLKL, MMP2, MMP20, MMP25, MTMR11, MYADML2, NAAA, NAP1L2, NEK7, NEU4, NLRC4,
NOX4, NQO1, NRK, NXPE3, OCLN, OTX2, PABPC4L, PALLD, PARP12, PATJ, PCDHB1, PDE1B, PDLIM3, PDLIM5, PDZD2, PFKM, PGBD1, PGLYRP3, PIM2, PITX2, PLA2G4A, PLA2G7, PLAUR, PLD2, PLEKHA2,
PLET1, PNPLA2, PODXL, POU3F1, PPP4R4, PRKCB, PRND, PRSS8, PSMB8, PSME2, PTPN13, PWWP2B, PXDN, PYCR2, RAB15, RAB25, RASEF, RASGEF1B, RASGRP3, RASSF3, RHBDF1, RHD, RIPK4, RNASE1, SALL2,
SDC1, SDC4, SEC23B, SELENOP, SERINC5, SERPINB9, SESN3, SGPP1, SH3RF2, SHROOM2, SIX1, SLC17A5, SLC18B1, SLC1A4, SLC26A2, SLC27A2, SLC40A1, SLC9A7, SMC2, SORBS2, SOX11, SOX4, STARD13, STK32A, STX7,
SUSD4, SV2A, SYTL3, TACSTD2, TAPBP, TEAD3, TEK, TES, THBS1, THRB, THSD7A, THY1, TMEM43, TMEM54, TMEM63A, TMEM98, TMPRSS11F, TOX3, TRIM67, TRIQK, TRPC1, TSPAN5, TSPAN7, TXNIP, UBE2B,
UCN2, UNC5B, USP44, VRTN, VWA5A, WLS, ZFHX3, ZFP36

Experiment: NCOA3 KD MOUSE GSE50017 CREEDSID GENE 1712 UP
